Organism: Homo sapiens
Source: Harmonizome dataset CMAP Signatures of Differentially Expressed Genes for Small Molecules
Set type: small molecule perturbation
Association: gene-small molecule associations by differential expression of gene following small molecule perturbation
Measurement: gene expression by microarray

Increased expression (98):
OVOL2 SPOCK3 FCMR PDE4DIP ARL2BP IGFBP6 GPM6B KRT23 BRF1 OPRPN DDX3Y ASB1 AOC3 EPHA7 PNMA8A SNX13 AK1 ONECUT2 ZBTB20 DNMBP PNPLA4 EN1 PTGES CIITA SPHK2
PTGDR2 GLE1 ADAMTS7 ALDH3A1 PCNX1 ZNF75D CEP170B WIZ TACR1 CA6 POU1F1 LIMD1 MCAM AHCYL2 TFAP2A MVP MMP19 TMEM144 IAPP IL19 MST1 TSC2 DNM3 CTDSPL SLC67A1-AS
FJX1 PCDH11Y NCR2 RFX2 HDGFL3 FARP1 FHL1 IGHG1 CD300C GLRX3 MFAP3L ICOSLG OBSCN ARHGEF16 PLCH1 JAG1 NF2 SELP SETBP1 OTULINL CRMP1 APOD H2AC16 PRICKLE3 S100A12
MMP14 GRAMD1B ENDOD1 ST8SIA4 GABRG2 FCAR NECTIN1 ANG CNNM1 ZNF280B DOCK5 MYLK GVINP1 LAMP1 LEP LIMD2 ZNF768 LLPH FDPS S100A11 NTRK1 AREG CD7

Decreased expression (98):
- AHDC1 (AT-hook DNA binding motif containing 1)
- AP5S1 (adaptor related protein complex 5 subunit sigma 1)
- APBB1IP (amyloid beta precursor protein binding family B member 1 interacting protein)
- ASAP1-IT1 (ASAP1 intronic transcript 1)
- ATAT1 (alpha tubulin acetyltransferase 1)
- BNC2 (basonuclin zinc finger protein 2)
- C3orf18 (chromosome 3 open reading frame 18)
- CABP2 (calcium binding protein 2)
- CCDC85C (coiled-coil domain containing 85C)
- CCRL2 (C-C motif chemokine receptor like 2)
- CDHR2 (cadherin related family member 2)
- CDR2L (cerebellar degeneration related protein 2 like)
- CENPO (centromere protein O)
- CEP15 (centrosomal protein 15)
- CFAP69 (cilia and flagella associated protein 69)
- CHRNB1 (cholinergic receptor nicotinic beta 1 subunit)
- CLGN (calmegin)
- COPG2IT1 (COPG2 imprinted transcript 1)
- CRYGC (crystallin gamma C)
- CST1 (cystatin SN)
- CTAGE9 (CTAGE family member 9)
- DSPP (dentin sialophosphoprotein)
- EYA3 (EYA transcriptional coactivator and phosphatase 3)
- FAAP100 (FA core complex associated protein 100)
- FAM13C (family with sequence similarity 13 member C)
- FBXL6 (F-box and leucine rich repeat protein 6)
- FBXW4 (F-box and WD repeat domain containing 4)
- FHIT (fragile histidine triad diadenosine triphosphatase)
- FHL3 (four and a half LIM domains 3)
- FMO4 (flavin containing dimethylaniline monoxygenase 4)
- GLRA1 (glycine receptor alpha 1)
- GNRH1 (gonadotropin releasing hormone 1)
- GUCY1B2 (guanylate cyclase 1 soluble subunit beta 2 (pseudogene))
- H1-3 (H1.3 linker histone, cluster member)
- H2AC14 (H2A clustered histone 14)
- HIVEP3 (HIVEP zinc finger 3)
- HOXA2 (homeobox A2)
- HOXC10 (homeobox C10)
- IFNA14 (interferon alpha 14)
- IGFLR1 (IGF like family receptor 1)
- IGH (immunoglobulin heavy locus)
- INO80D (INO80 complex subunit D)
- IPO4 (importin 4)
- JPH3 (junctophilin 3)
- KCNA6 (potassium voltage-gated channel subfamily A member 6)
- KIAA0319L (KIAA0319 like)
- KIF1B (kinesin family member 1B)
- KLHL36 (kelch like family member 36)
- KLK11 (kallikrein related peptidase 11)
- LINC00260 (long independently transcribed non-coding RNA 260)
- LY6D (lymphocyte antigen 6 family member D)
- MAP6D1 (MAP6 domain containing 1)
- MRPS18C (mitochondrial ribosomal protein S18C)
- NAG18
- NCS1 (neuronal calcium sensor 1)
- NLGN1 (neuroligin 1)
- NMUR1 (neuromedin U receptor 1)
- NPIPB15 (nuclear pore complex interacting protein family member B15)
- NPPB (natriuretic peptide B)
- NSUN6 (NOP2/Sun RNA methyltransferase 6)
- NT5DC3 (5'-nucleotidase domain containing 3)
- OCA2 (OCA2 melanosomal transmembrane protein)
- OR2F1 (olfactory receptor family 2 subfamily F member 1)
- PCBP4 (poly(rC) binding protein 4)
- PIPOX (pipecolic acid and sarcosine oxidase)
- PLA2G3 (phospholipase A2 group III)
- PLAT (plasminogen activator, tissue type)
- POLA2 (DNA polymerase alpha 2, accessory subunit)
- POR (cytochrome p450 oxidoreductase)
- PRF1 (perforin 1)
- PRR7 (proline rich 7, synaptic)
- PRSS53 (serine protease 53)
- PYGB (glycogen phosphorylase B)
- RBFOX1 (RNA binding fox-1 homolog 1)
- RFNG (RFNG O-fucosylpeptide 3-beta-N-acetylglucosaminyltransferase)
- RPAP1 (RNA polymerase II associated protein 1)
- RPL23AP32 (ribosomal protein L23a pseudogene 32)
- SCRT1 (scratch family transcriptional repressor 1)
- SH2D4A (SH2 domain containing 4A)
- SIT1 (signaling threshold regulating transmembrane adaptor 1)
- SLC9A1 (solute carrier family 9 member A1)
- SRD5A2 (steroid 5 alpha-reductase 2)
- STAG3L4 (STAG3 cohesin complex component like 4 (pseudogene))
- STATH (statherin)
- TCHH (trichohyalin)
- TESK1 (testis associated actin remodelling kinase 1)
- TINF2 (TERF1 interacting nuclear factor 2)
- TM7SF3 (transmembrane 7 superfamily member 3)
- TNNT1 (troponin T1, slow skeletal type)
- TRPC4AP (transient receptor potential cation channel subfamily C member 4 associated protein)
- WASF3 (WASP family member 3)
- ZCWPW1 (zinc finger CW-type and PWWP domain containing 1)
- ZDHHC14 (zDHHC palmitoyltransferase 14)
- ZNF385D (zinc finger protein 385D)
- ZNF484 (zinc finger protein 484)
- ZNF747 (zinc finger protein 747)
- ZNF81 (zinc finger protein 81)
- ZXDB (zinc finger X-linked duplicated B)

Gene set: cefsulodin-2988
